# CPC005 A375 24H-methoxsalen-10.0

Organism: Homo sapiens
Source: Enrichr library LINCS L1000 Chem Pert
Set type: genes differentially expressed after treatment with a drug or compound
Resource: https://clue.io/

Up-regulated or higher (62):
- PPP2R5D (protein phosphatase 2 regulatory subunit B'delta)
- SFRP1 (secreted frizzled related protein 1)
- PSORS1C2 (psoriasis susceptibility 1 candidate 2)
- HUNK (hormonally up-regulated Neu-associated kinase)
- IGHMBP2 (immunoglobulin mu DNA binding protein 2)
- TXNRD1 (thioredoxin reductase 1)
- NR0B2 (nuclear receptor subfamily 0 group B member 2)
- RNF167 (ring finger protein 167)
- DSN1 (DSN1 component of MIS12 kinetochore complex)
- GCLC (glutamate-cysteine ligase catalytic subunit)
- PRR5 (proline rich 5)
- ARID4B (AT-rich interaction domain 4B)
- NPRL3 (NPR3 like, GATOR1 complex subunit)
- FSD1 (fibronectin type III and SPRY domain containing 1)
- HIF3A (hypoxia inducible factor 3 subunit alpha)
- IFT74 (intraflagellar transport 74)
- MAPRE3 (microtubule associated protein RP/EB family member 3)
- MPZL1 (myelin protein zero like 1)
- DNMT1 (DNA methyltransferase 1)
- NRXN2 (neurexin 2)
- AP2S1 (adaptor related protein complex 2 subunit sigma 1)
- HUS1 (HUS1 checkpoint clamp component)
- NPAS2 (neuronal PAS domain protein 2)
- MSX1 (msh homeobox 1)
- KCNJ5 (potassium inwardly rectifying channel subfamily J member 5)
- P2RY13 (purinergic receptor P2Y13)
- SNHG20 (small nucleolar RNA host gene 20)
- DIO1 (iodothyronine deiodinase 1)
- RELB (RELB proto-oncogene, NF-kB subunit)
- ARPP19 (cAMP regulated phosphoprotein 19)
- MEAK7 (MTOR associated protein MEAK7)
- PARM1 (prostate androgen-regulated mucin-like protein 1)
- AKR1A1 (aldo-keto reductase family 1 member A1)
- RBKS (ribokinase)
- IMPDH1 (inosine monophosphate dehydrogenase 1)
- MPP3 (MAGUK p55 scaffold protein 3)
- NRG1 (neuregulin 1)
- AKIRIN2-AS1
- AKAP9 (A-kinase anchoring protein 9)
- DEFB1 (defensin beta 1)
- TDRD3 (tudor domain containing 3)
- CD163 (CD163 molecule)
- PSMD10 (proteasome 26S subunit, non-ATPase 10)
- KIAA0319L (KIAA0319 like)
- IREB2 (iron responsive element binding protein 2)
- KBTBD2 (kelch repeat and BTB domain containing 2)
- ITGA2 (integrin subunit alpha 2)
- TBC1D1 (TBC1 domain family member 1)
- CERK (ceramide kinase)
- NPM1 (nucleophosmin 1)
- SYNRG (synergin gamma)
- ECPAS (Ecm29 proteasome adaptor and scaffold)
- PLPBP (pyridoxal phosphate binding protein)
- NPR2 (natriuretic peptide receptor 2)
- APMAP (adipocyte plasma membrane associated protein)
- NR0B1 (nuclear receptor subfamily 0 group B member 1)
- SOS2 (SOS Ras/Rho guanine nucleotide exchange factor 2)
- KCND3 (potassium voltage-gated channel subfamily D member 3)
- IQSEC3 (IQ motif and Sec7 domain ArfGEF 3)
- CYP2E1 (cytochrome P450 family 2 subfamily E member 1)
- YME1L1 (YME1 like 1 ATPase)
- P2RY2 (purinergic receptor P2Y2)

Down-regulated or lower (50):
EML3, HADHB, CD86, BCR, ESS2, CSNK2A1, ZNF91, ADAMTS9, CIB2, BABAM2, ZNF821, C1orf54, ZNF83, CYP2A7, NTRK2, CD6, APOE, LINC00588, AP1M2, BTC, RSRP1, UBE2J1, GP9, TOR1A, DPM3,
CFLAR, EGR4, NALF2, CD47, PTPRJ, CALCRL, ANXA11, CD59, DHRS11, RMC1, ARHGAP25, FKBP15, FGFR2, ATP9A, ATXN7L1, HCG4, CDKN2D, IKBKB, JADE2, AFF1, SEC22B, CEACAM1, ACYP2, DPY19L2P2, APEH
